Organism: Homo sapiens
Source: Enrichr library Sciplex Drug Perturbation Signatures 2025
Set type: genes differentially expressed after treatment with a drug or compound
Resource: https://jaspar.elixir.no/

Up-regulated or higher (500):
IMMP2L, LHFPL2, SLC7A11, PSMA7, CLEC16A, ATAD2, GATAD2A, PACSIN2, FCHO2, FADS2, GNPDA1, MLEC, VRK2, GPR39, DIAPH3, ZNF121, CCT5, MYO1E, CTCF, LGALS1, MSH3, LRP8, SNX6, EMP2, AVPI1,
CYRIB, CREBBP, EBF1, JAZF1, SELENOF, XRCC6, MRTFA, STT3A, PFN1, RAD18, RPS24, ZNF609, COG8, TFDP2, PALB2, PRSS23, PMEPA1, ECD, POU2F1, NFIB, EPC1, POLR1A, SNX8, TRAPPC9, RRP1B,
RTTN, TRIR, ANKLE2, CYP2S1, GON4L, SMG6, LDLR, ENO1, FAT1, ETF1, NCOA2, MYO19, CKAP5, FANCI, SETD2, KAT6B, CNTN1, TXNDC12, BAZ2B, LBR, SOS1, RSL1D1, CEP170, RBFOX3, EIF2S3,
UBR5, LMAN2, NRDC, SLC4A2, HADHB, MYH14, HSPA5, CEBPZOS, POLK, ABR, RANGAP1, TTLL10, CD151, RPL8, EIF5B, IGF2BP1, DLGAP3, TPI1, TACC1, KIF24, MTHFD1, S100A4, HIPK3, DCBLD2, ZRANB3,
KANSL1, BRCA1, RABEP1, KRT19, DGCR2, TP63, RBL1, KIAA1549, ATAD5, PHPT1, DCAF7, LOC112694756, GAPDH, MAP7, GALNT15, TCF7L1, SYT1, IGF1R, HSPH1, AHNAK2, CTTNBP2NL, PIP4K2B, RNASEK, TRAPPC12, TNRC18,
STX16, BNIP2, SPATA17, CSNK2A2, CPNE8, WDR62, SHKBP1, OAZ1, MGRN1, CANX, FAM13A, LGR4, MRPL13, SEPTIN10, RTN4RL2, TKT, SFT2D2, APPL2, ITFG1, ID1, PPP2R5C, ANXA2, FTL, PRKCI, STIM1,
RPL39, CHORDC1, CCT2, VKORC1L1, MPG, GTSE1, LGALS3BP, STK38, HNRNPA1, ECPAS, ATXN7L1, MYO5A, ADRM1, PCNX4, SNRPA, TMPO, CUL3, CEP20, TMPRSS4, CEACAM6, NLGN4Y, ARMC8, LRP10, MYL6, PEAK1,
TMEM184B, FLNA, NEDD9, PRDX4, ACTN4, SAPCD2, RAB6A, ZCCHC10, PI4KA, CKS2, SLC25A13, CENPE, DAZAP1, PPP5C, RBM47, ZNF124, XBP1, CD99L2, RAD51B, TNPO3, SH3PXD2A, RSL24D1, PTGES3, RBFOX2, CDC42SE2,
DDB1, KAT5, AGMO, PIGU, INVS, CHD1, BABAM2, PLIN3, SRPK2, HMGCS1, SNRPB, ATP13A3, MLH1, FTH1, KIF4A, COX4I1, PTPN1, CERS6, FOXJ3, CRIM1, NPRL3, CDC123, RPL13A, CSE1L, CASK,
MFHAS1, PDZD2, UBR3, RPLP2, LARS1, AGFG1, CACNA2D1, ARMC9, FXR1, SLC7A7, UBL4A, MELK, TSPO, MAP3K14, PKM, NUP62, DAG1, DNA2, CTSD, MYADM, CLSTN1, PLEKHA6, PRKCSH, FANCC, ATP2C1,
SBF2, TPD52, ORC6, HDAC1, PPIB, WWOX, CDC45, STAG2, ZNF644, XPO1, RBBP5, ANKRD26, SUCLG1, PTPRJ, RPL23, AGGF1, TSKU, NFE2L1, UBTD2, QSER1, SCD, AKR1B10, GTF2E2, MRPL30, PCED1B,
RPS13, AMBRA1, AOPEP, LAMB1, GPS1, CBX1, TMEM41A, PTGES2, RPS16, GRB2, CYP20A1, TAF2, MOSMO, EEF1D, SLMAP, PCM1, TPX2, BRAF, TSC22D2, PUS7, EMC3, EPB41L4A, PDLIM5, NCAPD2, GART,
MGST1, PDIA3, CDC42BPB, PRDX5, RNASE3, SRPK1, ECE1, PIF1, SMARCA4, SLC39A10, IRF2BP2, AUP1, HNRNPUL1, ARHGAP11B, ARID1B, ESCO1, PARD3, TOPBP1, ECT2, LIN9, CYB5R3, RYBP, NUP88, CMTM4, ALDH3A1,
UQCRFS1, RPL27, ANKRD33B, TPST1, SLC3A2, RALY, KRT81, TPP2, MCPH1, ELOF1, KRT18, SMC1A, DZIP1, ALDH3A2, GSTP1, ASPM, MED13L, ACYP1, MRPL37, MAPKAPK5, PSMD1, TRIM33, CAPN1, TMEM117, SRGAP2,
XRN2, POTEF, NDUFAF5, DUSP4, WWP2, MUSK, UBTF, PALS2, TUFM, VIRMA, FAF2, TRERF1, PSMA1, ARHGAP24, RBM10, TPR, CALR, RNF43, SCARB1, GAPVD1, WDR27, SELENOS, MASTL, EREG, LIMS1,
ARSL, FGD6, RBSN, CALM1, GGNBP2, RPL15, PRRC2C, CDKL5, MYCBP2, ASXL2, IST1, DRAP1, SLC30A9, CYP24A1, PPP3CA, ZSWIM6, EIF1, STAU1, VPS72, MKI67, VOPP1, CCNK, SPTBN1, TLK1, AKR1C2,
IQGAP1, TOP2A, MYO18A, SMU1, VPS45, GLIS3, GPRC5A, CTSL, ZRANB1, SLC30A6, PAK4, CLTC, MRTO4, METTL16, CCDC137, SPAG9, UGDH, GMCL1, UBE2Z, IGFBP4, CDKAL1, ZMYND8, NSD2, RBM33, HIPK2,
CLASP2, CDK12, PA2G4, MYEOV, FGFR1, ADAM9, GINS1, CRK, ACAD9, PPP2R1A, TNFRSF1A, IPO9, POLA1, NDUFS8, KDM5A, ALCAM, XRCC5, UQCC2, FASN, TANGO6, CYFIP1, RASAL2, FBXO34, HACD3, ATP2A2,
AAK1, SEPTIN9, ACOD1, TCERG1, NONO, RBM4B, PDCD6IP, RPS3, FXYD5, MACROH2A1, ARRB1, FLNB, SSH2, CBX5, EIF3A, NDUFB9, ALDH3B1, PIK3CB, CSGALNACT1, ARL4C, IRF3, SATB2, CYBA, GPR107, LIMK2,
NEMP1, MRPS21, PBK, RAD23A, PHACTR4, DARS2, ARHGAP18, RPL4, NRCAM, CD81, SLC25A16, EEF2K, SIRT1, RNF115, AGR2, KPNB1, KRT7, DIAPH1, UBQLN1, PRKDC, PHF14, DSTN, KIF23, NACC2, UBAP1

Down-regulated or lower (500):
ABCA1, ABCC1, ABCC2, ABCC3, ABI2, ABL2, ABTB3, ACACB, ACTR10, ACTR3, ADAM10, ADAM17, ADGRG6, AFF4, AFTPH, AGAP1, AGO3, AK3, AKAP10, AKR1C1, AKT3, ALDH1A1, ALG13, ANK3, ANKFY1,
ANKRD28, ANO10, ANTXR1, ANXA4, AP1G1, APP, APTX, ARFGEF1, ARHGAP12, ARHGAP26, ARHGAP29, ARHGAP5, ARID2, ARIH1, ARMH3, ATAD2B, ATG10, ATOSA, ATP2B1, ATP5F1A, ATP6V1A, ATXN1, ATXN2, B3GALNT2, B4GALT1,
BAIAP2L1, BCAS3, BCL2L1, BCLAF1, BDP1, BICC1, BICD1, BLMH, BLTP1, BMPR1B, BMPR2, BTBD2, C5, CA12, CAAP1, CACNA1D, CAMKMT, CASTOR2, CBFB, CCDC125, CDC27, CDC42BPA, CDK17, CEMIP2, CHD8,
CHST11, CIB1, CLIP4, CMIP, CMTM8, CNTLN, CNTNAP3B, COG5, COL4A3, COL5A2, COPA, COPB1, COX10, COX5B, CP, CPT1A, CREB3L2, CSDE1, CTNND1, CYB5B, DARS1, DCAF6, DDX56, DENND1A, DENND4C,
DENND5B, DGKD, DHRS3, DLGAP4, DNAAF9, DNAH14, DNAJB14, DNAJC11, DNAJC12, DST, DTNB, DUSP16, DUSP5, DYM, DYNC1H1, DYNC1LI2, EFL1, EHBP1, EIF2AK4, EIF2B3, EIF3B, EML4, ENOSF1, EPB41L1, EPS8,
ERBIN, ERC1, ERC2, ERGIC1, ERRFI1, ESYT2, ETFA, ETNK1, ETV6, EVA1C, EXOC6, EXOC6B, FAF1, FAM107B, FAM161A, FAM168A, FAM222B, FASTKD1, FBN2, FBXL20, FBXL7, FBXO17, FBXW7, FGG, FHIT,
FKBP5, FMNL2, FOSL1, FOXN2, FOXN3, FRMD3, GMDS, GNE, GOLM1, GOSR1, GPAT4, GPC6, GPCPD1, GPHN, GPRC5C, GSE1, GSR, GTF3C2, GULP1, HAUS6, HEATR5A, HECTD1, HERC1, HERC2, HERC4,
HIP1, HM13, HNRNPU, HOOK3, IDE, IER5L, IGF2R, IPO8, IQCB1, IRS2, ITCH, ITGA3, JMJD1C, KLHL24, KMT2E, KPNA2, KYNU, LCLAT1, LDHB, LEPROT, LIMCH1, LIMD1, LONRF2, LPCAT3, LPGAT1,
LRBA, LRIF1, LRMDA, LRP1B, LRPPRC, LRRFIP2, LRRK1, LSM14A, LUC7L, LURAP1L, LYPLA1, MACF1, MACO1, MAGI2, MAML3, MAP4, MAP4K5, MAPK8, MBD5, MDM2, MDN1, MEGF9, MEIS3, MGAT5, MICAL2,
MICU2, MKLN1, MLPH, MMP24, MORF4L1, MORF4L2, MPHOSPH9, MPRIP, MSI2, MTUS1, MUC5AC, MYO10, MYO9A, MYOF, MYT1, MZF1, MZT2A, NBEA, NCEH1, NCOA3, NDC1, NEDD4, NEO1, NF1, NFAT5,
NFATC2IP, NFE2L2, NFIA, NGLY1, NINL, NLK, NNMT, NOL10, NOL9, NPAS2, NR1D2, NR2C1, NR2C2, NR6A1, NRF1, NRG1, NRIP1, NSMAF, NTN4, NUFIP2, NUMBL, NVL, OGT, OPHN1, OSBP,
OSBPL8, P4HB, PAPOLA, PAPPA, PARD3B, PARM1, PARN, PATJ, PBX1, PCCA, PCDH9, PCDHB16, PCNX2, PDCD4, PDE10A, PDE3A, PDE4D, PDE8A, PDXDC1, PDXK, PFKFB3, PHACTR2, PHF21A, PIK3C2A, PITPNC1,
PKP4, PLA2G4A, PLAA, PLCB1, PLD3, PLEKHA5, PLIN4, PNISR, POLR2A, PPFIA1, PPP1R9A, PPP6R2, PPP6R3, PRC1, PREPL, PRKAA1, PRR14L, PSMA4, PTAR1, PTBP3, PTEN, PTER, PTGR1, PTGS2, PTPN11,
PTPN12, PTPN4, PTPRK, PTPRM, R3HCC1L, R3HDM1, R3HDM2, RAB10, RAB1A, RABGAP1L, RACK1, RAD54L2, RAI14, RAPH1, RARRES1, RBL2, RBM39, RBPMS, RC3H2, RDH10, RERE, RFX7, RHOBTB1, RHOT1, RHPN2,
RICTOR, RIN2, RMND5B, RNF19A, RNF20, RNF213, ROBO1, ROCK2, RORA, RPAP2, RPL18, RPL37A, RPS6, RPS6KC1, RPS9, RRAS2, RREB1, RRP36, S100A6, SCMH1, SCN8A, SCN9A, SDCCAG8, SEC14L1, SEC31A,
SENP6, SERINC3, SERINC5, SETD5, SF3B1, SF3B2, SFMBT2, SFXN5, SGMS1, SH3RF1, SHLD1, SHMT1, SHPRH, SHQ1, SIPA1L3, SKAP2, SKIL, SLC22A3, SLC23A1, SLC25A43, SLC35G2, SLC38A2, SLIT3, SLTM, SMAD2,
SMC3, SND1, SOAT1, SOCS6, SP3, SPC25, SPG11, SQSTM1, SRP72, SRRM2, ST6GAL2, STX8, SUFU, SUMF1, SVIL, SYAP1, SYMPK, SYNGAP1, SYTL2, TAB2, TACC2, TALDO1, TANK, TAOK1, TAOK3,
TASOR2, TBC1D22A, TBC1D8, TBCE, TBK1, TBL1XR1, TCOF1, TFF1, TFPI, TGFBI, TGOLN2, THAP4, THSD4, THSD7A, THUMPD2, TLE5, TMC5, TMEM131, TNFRSF10B, TNFSF15, TNRC6A, TNRC6B, TNS3, TNS4, TRIM56,
TRIO, TRPC4AP, TUBB4B, TXNRD1, TYW5, UACA, UBN2, UBR4, UPF3B, URI1, USP13, USP25, USP3, USP34, USP36, USP47, USP53, UTP6, UVRAG, VAPA, VMP1, VPS13A, VPS13C, VTI1A, VWA8,
WDR12, WDR43, WDR59, WDR72, WWTR1, XPR1, YWHAQ, YWHAZ, ZBTB20, ZC3HAV1, ZDHHC21, ZFAND3, ZFAND5, ZFAND6, ZFYVE16, ZKSCAN1, ZMYM2, ZNF146, ZNF33B, ZNF496, ZNF518A, ZNF638, ZNF652, ZNF800, ZSWIM5

Set: A549 BMS-911543 100NM 24H
